Organism: Mus musculus
Source: Enrichr library HDSigDB Mouse 2021
Set type: gene signatures collected for Huntington's disease research
Resource: https://www.hdinhd.org/

Genes (759):
Neil3, Usp39, Ikbkb, Mcm3, Apoc2l, Prcp, Smpx, Elavl4, Gata2, Cenpl, Id1, Tmem51, Smtn, Ero1a, Rnf34, Rab3c, Npbwr1, Sgsm3, Hoxc8, Tgm3, Egfr, Sgsm2, Aaas, P4ha2, Sh2d3c,
Sncb, Grin2c, Wwc1, Nudt4, Csrp1, Scube1, Itga1, Camkmt, Igsf9, Ptbp3, Ehd3, Dalrd3, Hoxc5, Otor, Ptprr, Sec61b, Trpv2, Klc3, Pi16, Elof1, Cdk8, Tbx4, Sult2b1, Epas1, Mei1,
U2af1, Trim36, Actn1, Igbp1, Irf1, Zfand6, Ifnar1, Alox15, Tspear, Dclk1, Pacsin3, Bmp7, Rfc2, Snap25, Rmi2, Slc39a1, Slc2a5, Srrd, Csrnp1, Cxcl14, Shd, Blcap, Atp1a1, Ttc9b, Prr7,
Mgat1, Sgtb, Glod5, Pianp, Mfsd12, Slc37a1, Alas1, Dusp4, Gpr22, Slc16a3, Galnt6, Ankrd39, Glul, Dhx34, Adgre5, Srd5a1, Nr1d1, G0s2, Irf9, Shisal1, Mpst, Arfip2, Cacnb3, Tpbgl, Cuedc1,
Lpl, Hk2, Furin, Upp1, Kif3a, Socs3, Dcxr, Dok4, Brinp2, Ppp1r3b, Syp, S100a1, Hoxc4, Fignl1, Cd47, Aloxe3, Galnt14, Nnat, Bmp2, Foxd1, Arl4d, Plk3, Epha8, Degs1l, Olfm1,
Tdrkh, Man1a2, Abhd2, Fos, Fev, Kcnk3, Slc4a8, H2aj, Tub, Akap11, Syt17, Nfkbia, Trmt10a, Egln3, Ccdc22, Stk32c, Prrc1, Krt76, Ivd, Spem1, Mbd1, Marchf4, Dkk4, Akt3, Rcc2,
Tmem217, Fam222a, Ppp2r5a, Ddc, Asic4, Chrna3, Rbms3, Sbf2, Kcnc4, Atp4a, Dlk1, Plch2, Abat, Otub2, Ass1, Plxnd1, Ssbp4, Rhob, Mad1l1, Tmem89, Skap1, P2rx3, Ccl7, Tmem158, Pold1,
Slc35d3, Asphd1, Rbmx2, Abhd11, Tead1, Pias2, Drc12, Gchfr, Ulk1, Gja4, Hmx1, Lama3, Tle3, Arhgef3, Id3, Gjd2, Slc4a11, Crat, Grina, Coq10b, Ing1, Sez6, Sqle, Mvb12a, Lrrc3,
Tspan18, Otud7a, Galnt9, Ap3s1, Nsg2, Ngfr, Umps, Cebpb, Plcd3, Mapk6, Fgf11, Cdk18, A4galt, Cntrob, Cdk5rap3, Galnt3, Snapc1, Cdk2ap1rt, Gnaq, Shc1, Zswim5, Fhl3, Pde4b, Cd9, Stard4,
Actrt3, Por, Wdr54, Btg2, Fetub, Rnf217, Kpnb1, Heatr5a, Th, A3galt2, Lmbr1, Desi1, Cldn5, Grk5, Septin5, S100a14, Spr, Fkbp2, Maff, Hexim2, Gabrb3, Celf3, C2cd4b, Rffl, Tagln3,
Ccsap, Adm, Nrf1, Pcbp3, Ly6d, Nrep, Bok, Ubiad1, Kyat1, Lrcol1, Chaf1b, Dlgap3, Thra, Psip1, Polb, Thoc6, Plk2, Acads, Myof, Resp18, Bcar3, Bdh1, Rnf185, Phox2a, Isca1,
Il17re, Slamf9, Dgkh, Dysf, Nans, Rassf7, Vav2, Plekhb1, Coro1a, Lgals1, Metrnl, Ccdc14, Ube2l6, Tlx2, Bambi, Hes5, Fbxo45, Apool, Pbxip1, Shisa4, Rad23a, Srebf1, Hmgcr, Kctd14, Chrna5,
Doc2b, Tesc, Tgfb1, Tdrd5, Rsph1, Tmem119, Hand1, Cdc45, Rgl2, Pomt1, Fez1, Ranbp6, Mageh1, Serpine1, Dixdc1, Galnt16, Maco1, Sypl2, Leo1, Scx, Cyp20a1, Wwox, C1ql1, Ano10, Lypd2,
Vps45, Orm1, Chgb, Pnldc1, Hes1, Hipk4, Chaf1a, Iws1, Pde3a, Abhd5, Copz2, P2ry12, Kcng2, Fitm2, Chek2, L1cam, Spp2, Wdr55, Slc18a1, Pmel, Lingo1, Elk3, Ctrc, Uck2, Homer2,
Emilin1, Ywhah, Smarcal1, Mpp3, Reep5, Pnoc, Wnt5a, Sigirr, Nxph3, Plxdc1, Slco4a1, Crem, Stac, Gmppa, Pelo, Arl6ip1, Vasn, Cxxc1, Ppp1r13b, Mmp2, Adamtsl2, Ldlrap1, Lpcat2, C2cd4a, Etv4,
Pask, Asphd2, Dnai2, Atg7, Galnt10, Arnt2, Hnrnpdl, Ddt, Fat2, Osbpl10, S100a3, Notum, Vps33a, Pde9a, Pgm2, Arhgdig, Bbs10, Pcgf5, Sdk2, Spa17, S100a6, Rbp4, Sack1d, Dusp1, Agtr2,
Rai1, Dbh, Tmem138, Ier5l, Shkbp1, Orc6, Gse1, Fam162a, Mfsd2a, Map3k6, Emp3, Slc29a4, Ccdc184, Pip5kl1, Slit3, Prickle3, Tk1, Irf2bpl, Kctd16, Csrp2, Lyl1, Rfc3, Gale, Arhgef28, Rcan1,
Spred2, Prkcb, Tmem74, Ninj1, Rhoc, Isyna1, Abca7, Lrrc46, Camk2n1, Slc16a10, Phrf1, Vegfa, Cdca7, Slc25a1, Zfpm1, Cbln1, Dnmt3b, Mmp19, Mtfp1, Nasp, Apobec2, Tagln2, Rrh, Ier3, Itpr3,
Sh2d5, Ccny, Ptpn18, Itpk1, Parm1, Prkag2, Atp6v1b2, Tmem121, P2ry6, Rgs7, Gjb5, Trappc9, Kdelr3, Cspp1, Cbll1, Sulf2, Rab40b, Tle2, Hmg20b, Phc2, Litaf, Qrsl1, Ckb, Cerk, Rflnb,
Dgat2, Cacnb1, Amot, Aqp5, Nt5dc2, Clic1, Ascl1, Tm4sf1, Hemk1, Cdk6, Zmynd8, Rhpn1, Slc51b, Tspan2, Nuf2, Sik1, Nr4a1, Pfn3, Tnfrsf9, Noxa1, Ccnd1, Fads2, Pih1d1, Lcn2, Tufm,
Dkk3, Stxbp1, Krt18, Asl, Slc25a29, Metrn, Asic1, Suox, Med18, Apba2, Bcdin3d, Acp5, Sox12, Clpb, Slc25a2, Pop7, Jak3, Ankrd37, Apoc4, Clk2, Pfkp, Parp3, Dyrk3, Klhl2, Cenpn,
Cyb561d1, Galk1, Pdp1, Stc2, Tspan1, Cyth3, Bcl2l11, Nfyb, Clmn, Tmem132e, Pirt, Socs2, Scg2, Cdkal1, Tm4sf4, Pgf, Enah, Cep41, Nkd1, Ctrl, Cdc6, Kif26a, Ddx39a, Cers4, Emd,
Sergef, Nxph4, Fam20c, Rom1, Add3, Mad2l1bp, Spdl1, Mycn, Gadd45b, Apbb3, Parva, Plcb4, Ap4m1, Tekt2, Aurkb, Pigw, Kif26b, Nr4a2, Abcg1, Gpatch11, Oscar, Adora1, Rasd2, Ampd3, Cadm1,
Hand2, Slc26a4, Tsc22d3, Hmox1, Prkca, Fam163a, Maged2, Asb9, Reep4, Klhdc10, Vamp1, Shf, Prpf38b, Atp8b3, Fosl2, Rassf1, Fah, Nsg1, Gpkow, Trim47, Magix, Atcay, Nectin2, Mta1, Slc31a1,
Ret, Epb41l4a, Krt4, Nmnat2, Adora2a, Tnpo1, Calhm4, Krt8, Dusp5, Kcnn3, Lgals3, Sdc4, Tjp3, Etv5, Rara, Pcdha5, Zc2hc1a, Hoxb4, Tmem255b, P4ha1, Sema4c, Vps37b, Chst1, Golga7b, Smpdl3b,
Bhlhe40, Pkdcc, Rab27a, Mcm5, Mmel1, St8sia1, Ctla4, Mdga1, Agfg2, Rab33a, Acy1, Serinc2, Rgs4, Gpr139, Pomgnt2, Pmvk, Cxxc5, Eml5, Dhcr7, Syngr3, Syngr2, Cfap300, Sez6l, Mcam, Ttc12,
Fut7, Rras2, Mest, Dtnbp1, Acat1, Sh3gl3, Klf1, Mmd, Tmem147, Fasn, Cd3g, Coa3, Rnf19b, Rab13, Cdc25b, Ddit4, Sctr, Becn1, Tmem64, Aldoc, Chrnb4, Rspo1, Mab21l1, Ffar3, Sipa1l2,
Pdzrn3, Utp15, Necab2, Rasd1, Sytl4, Pfkl, Prph, Fahd1, Thy1, Rgs9, Abracl, Ppp2r5c, Cox4i2, Bmyc, Junb, Pcdh1, Il20ra, Slc10a4, Mis18a, Pwwp2b, Fam171a1, Slbp, Patz1, Plod1, Rhebl1,
Rexo1, Elovl3, Rheb, Gipr, Rph3al, Ppfia2, Tpsb2, Rprml, Cilp, Nlgn2, Ier2, Ppfibp2, Hid1, Cbx2, Ift27, Irs2, Pnrc1, Bcl2l1, Kctd6, Slc25a38, Apoe, Cdc42ep2, Tenm4, Prss41, Egln1,
Prpf40b, Fem1b, Nab2, Knstrn, Cfap53, Disp2, Tln2, Creb3l2, Cck, Zar1, Osbpl3, Cdc14b, Ripply3, Rtn4ip1, Klf10, Il6, Hsd17b7, Cdo1, Cyb561, Smarcd2, Jund, S100a4, Epb41l5, Trim21, Ccl11,
Ppp1r14c, Sgpp2, Fance, Golt1b, Gch1, Pim1, Mcm6, Slc2a1, Scn3b

Gene set: HD-specific Set Of Genes (Cluster 2) PMID28499347
Study: PMID:28499347
